# PCDHB10

Organism: Homo sapiens
Source: Harmonizome dataset CM4AI KOLF21J CRISPRi Gene Perturbation Atlas
Set type: gene perturbation
Association: gene-gene perturbation associations by differential expression of gene A following perturbation of gene B
Measurement: gene expression by RNA-seq

protocadherin beta 10. This gene is a member of the protocadherin beta gene cluster, one of three related gene clusters tandemly linked on chromosome five. The gene clusters demonstrate an unusual genomic organization similar to that of B-cell and T-cell receptor gene clusters. The beta cluster contains 16 genes and 3 pseudogenes, each encoding 6 extracellular cadherin domains and a cytoplasmic tail that deviates from others in the cadherin superfamily. The extracellular domains interact in a homophilic manner to specify differential cell-cell connections. Unlike the alpha and gamma clusters, the transcripts from these genes are made up of only one large exon, not sharing common 3' exons as expected. These neural cadherin-like cell adhesion proteins are integral plasma membrane proteins. Their specific functions are unknown but they most likely play a critical role in the establishment and function of specific cell-cell neural connections. [provided by RefSeq, Jul 2008] (NCBI Entrez Gene Database, 56126)

Increased expression (288):
NME5, ABCG5, BHLHE40, F7, PTGER3, CACNG1, NLRP10, LCN15, MOGAT3, SMIM5, TTLL8, MAGED4, S100A2, HAS1, TCAF2, CA1, PTH2, PAX7, FAM90A1, CSMD3, CD300A, NEU4, FAM86B2, PBOV1, GPR22,
ADAD1, SPINT3, OR52E8, SPINK14, MISP, PODN, GPR78, SOST, GRM6, NPR3, VPREB3, CLEC2A, EPSTI1, C5orf46, ASCL1, NLRP3, IL17B, PRSS21, SLC10A6, TMEM132C, LRRC61, RFX6, KRT72, KRT77, TRPC5OS,
ITGB1BP2, HLA-DPA1, TPPP, ITIH4, SPON2, EVPL, CHRNA10, ZNF404, PDZD9, TBC1D3I, FMO2, TMPRSS5, PAPOLB, LY6K, MAGIX, SELL, ABCB11, NPIPB7, MPPED1, PGLYRP1, CCR9, CCR3, FMO1, KRT86, ALX4,
MCTS2, H3-7, SMIM35, CPHXL, DUSP29, ALKAL1, GASK1B, MYOCOS, HTD2, CAVIN2, GOLGA6L7, AANAT, FOXI2, KLRF1, P2RY6, LURAP1L, SLC6A2, FGD2, AP5S1, GPR55, CTRL, BSND, BTK, BTLA, TMEM151A,
GPR151, KBTBD13, FPR1, IL36G, PLEKHA6, SLC22A25, CBLN3, OR51B5, FCGR2A, DSG1, ERVFRD-1, EDAR, IRF8, CLDN5, PCDHB12, ACTL10, PKD1L1, NIM1K, GOLGA6B, GOLGA6C, OLFML1, VWF, PLET1, SPINK9, TMED6,
NPHS2, CDH15, DCLK3, DPRX, PRSS2, GP2, CLDN34, CCNI2, POF1B, SLC38A3, DND1, TAGAP, KCNS1, AQP7, MAB21L1, CYS1, TAAR1, SPEF1, RRH, IL40, ITGA11, CER1, SLCO2B1, UTS2B, SAMD5,
CCDC184, ITGB7, C2CD4B, RNF207, SMIM17, NT5DC4, FAM209A, UFSP2, ODF1, ENTPD8, TTC9B, C2CD4D, CFAP47, MYLK2, NPPA, LAMP3, LAMP5, KCNA7, POTEI, ADRA2A, CARNS1, NUTM2B, CD80, SMPD1, ZNF831,
STRC, IL37, SHBG, RGPD5, CFI, ALLC, IL10RA, GJC2, PIK3R6, CACNA2D4, STMND1, TTC24, CNR2, SERPIND1, LGALS14, PLA2G4E, ANXA1, PRSS54, KRT17, CCNA1, SLC25A34, DENND2D, ITGBL1, LRRC43, ALDH3A1,
TMEM150B, FAM219B, FLACC1, SNX4, DDX19B, CATSPER4, COL6A3, OR3A2, LSMEM1, CORT, ZNF827, SNRPC, EPHA5, IFIT3, CR1L, CDK3, ALOX15B, CCDC124, ZNF548, IFT172, MTUS1, FAM194C, SLC25A10, S1PR3, FBXO6,
MRPL15, WHAMM, VPS72, FZD9, SLFN5, NACC1, EGFL7, HSBP1L1, RAB36, SLX9, TLE2, IFITM10, CD99, GORASP1, CRB2, TMSB4X, WAS, GPER1, COQ4, EDA, SQLE, RB1CC1, TMEM187, PLEKHG1, NINJ1,
AKNA, NDUFA1, UQCC4, MYO15B, RAB1A, RAB13, OGDH, IFNLR1, RNF217, CDC25C, LIPG, ELAPOR1, ZNF324, ELAVL3, EFCAB5, CACNA1G, RDH12, GNB3, XRCC1, JPH4, SPART, TMEM25, NUF2, TLCD3A, REPIN1,
CAV1, ZNF669, HOOK2, VIM, SUPV3L1, PLA2G15, HIF1A, ZNF69, TCTN2, CCDC32, CCNJ, ACSS3, PSME2

Decreased expression (118):
CR1 CHAD TMEM86B TLCD2 KCNJ10 RSPH14 PPP1CB MGAM DDX4 OSTN HSPA12B FOXP2 ACOX2 SYTL4 CCDC92 SFTPD FBLN7 C11orf86 TIE1 KCNMB1 C1orf116 C7orf78 C5orf58 CATSPERD MTMR6
GGACT FGF20 TBX10 REP15 SVOP CFP SPEF2 DUSP6 LRRC3 CDH22 EPHA10 HLA-F CCDC78 TMT1B ATG5 HSD17B1 ADRB3 SH2D4B GTF3C4 GAB3 DCAF6 RABGGTA RNFT1 MAMDC4 SUGT1
CPNE2 CAPN6 PRIMPOL PHETA2 H4C16 FH HHIP STMN1 YPEL3 METTL25 GRAMD1C ARB2A RTN2 ZNF385C HHAT KCNJ11 LRP3 FBLN5 CMKLR1 C3orf62 DCAF15 KREMEN1 NT5C3B ANGPTL2 MOSMO
UMAD1 DPYSL5 ACSL6 CD38 COX15 ADPRHL1 GPC6 MACC1 GPC4 UTP23 GSK3A VWA1 SNAP91 SLC60A1 VPS51 MARVELD3 GPRIN3 TRIM24 ASCC1 SFPQ KIFAP3 RTN3 LINC02560 PLAC8L1 UAP1L1
KCNAB1 EPS15 SUPT7L P3H1 BLTP1 EPHA6 CHD1L ZMAT2 RPL21 MRPL47 NOP16 RPAP2 VASH2 SCN5A LRRC41 CLDN18 TMEM8B KIF5B
